CLDN2
Homo sapiens, Harmonizome dataset LINCS L1000 CMAP CRISPR Knockout Consensus Signatures

claudin 2. This gene product belongs to the claudin protein family whose members have been identified as major integral membrane proteins localized exclusively at tight junctions. Claudins are expressed in an organ-specific manner and regulate tissue-specific physiologic properties of tight junctions. This protein is expressed in the intestine. Alternatively spliced transcript variants with different 5' untranslated region have been found for this gene.[provided by RefSeq, Jan 2010] (NCBI Entrez Gene Database, 9075)

Link: https://ncbi.nlm.nih.gov/gene/9075
Set type: gene perturbation
Association: gene-gene associations by differential expression of gene A following perturbation of gene B
Measurement: gene expression by L1000 assay

Increased expression (250):
IFIT3, ADM, KRT23, KRT14, S100A7, CA2, COG7, THBS1, BCL2A1, CA12, HTRA1, AK4, IFI27, KLK10, THBS2, HS2ST1, PITX3, TIMM22, RSAD2, BAMBI, STAT3, S100A8, IFI6, KRT5, GABRP,
TUBB2A, ISG20, IFIT1, MT1HL1, EFHD1, RIGI, CLEC2B, RGS4, FMO1, ISG15, TNFSF10, TXLNA, KLK6, EIF2S3, DEFB1, ZNF91, PPBP, PLPBP, DNAJA3, ANXA1, SAT1, SKAP2, LCN2, H2AC6, BBOX1,
LY96, TRIM29, MT1H, SH3GLB1, EVI2A, CXCL8, CRABP1, CXCL12, EIF5A, OAS2, EIF3I, RTP4, SLC17A5, S100A9, HERC6, FCGBP, OASL, PLIN2, KLK7, MT1F, CAMK2N1, WWC1, CD59, ADAM10, WASHC4,
VNN1, UBE2L6, MFAP3L, CXCL14, HSD11B2, RRAGD, GATC, MX2, ASH2L, RAP1B, RAB11FIP1, LSM1, LCP1, PDZK1IP1, IL1RN, MT1X, MT1G, HSPA2, ATP5F1C, PI3, SNAI2, IFIH1, GPR137B, IL10RB, MICB,
SOX10, GSTM3, ATF3, LXN, PLIN3, FGF1, CTSD, ACP5, SP110, SPRR3, TRPS1, BAX, OPTN, CLTB, PPIF, RPP40, DNAJB9, UQCRH, RCAN1, TFPI, EAF2, MNAT1, RAB8B, KYNU, MAFF,
SRGN, LYRM4, MARCKS, IFIT5, TMEM59, SP100, NDUFB5, IFITM1, NDC1, OXTR, FOS, KLK5, MME, DEFB4A, KRT6B, TPM4, TLR4, IFIT2, RSL1D1, CEMIP, RIPK2, SLC39A8, SERPINB2, CRELD2, PADI2,
ARPP19, CLC, ANTXR1, MT2A, PCSK1N, S100A12, GOLT1B, PRG2, H2BC5, PPP1R15A, GALNT1, SSR3, TRMT2B, MMP9, GDI2, FMO4, CSTA, MT1E, GCH1, TMEM140, MMP8, F3, TXNDC9, IFI44, ACAT2,
LRRC8D, PHLDA1, CALML3, CRABP2, RAB29, RPL14, LITAF, RPS27L, TNFSF4, PLGRKT, TIMP2, CHCHD2, LYPLA1, CNIH1, ZNF652, KLK8, KCNJ15, NPHS2, HBD, TCN1, IFI44L, MMP11, CHI3L2, MRPL39, SERPINA3,
KRT15, MSMO1, OGFOD1, XIC, FABP4, HNMT, PRSS8, BBX, TNFAIP3, MUC5AC, IRF7, HBB, ASCL1, ICAM2, SLC27A2, LGALS13, ABHD5, LHFPL2, UBFD1, ABLIM1, ATP6V1H, EPYC, CTBS, IFI35, COX7A2,
AOC1, REEP5, COX7A2L, SELL, OAS3, FXYD3, RPS14P3, KLF6, RUNX1, PF4, TNIP1, DDX11, SAMD9, ATP6V1B1, CEACAM1, RXYLT1, RPL36, PCK1, ZC3H12A, OAS1, NPIPB3, DAXX, PDCD4, MAGT1, BPHL

Decreased expression (248):
RPS4Y1, AGR2, PAN2, FIS1, SSBP2, KDM5D, NUDT9, DES, NELL2, ACTC1, LGR5, EIF1AY, TMSB15A, MGP, SLIT2, TSPAN8, TPSAB1, TSPAN13, ADGRG2, TGM2, CD99, MAGED1, MET, ZBTB18, CCL19,
ATP8A1, PRKCB, REEP1, KCNK3, KANK2, COL14A1, SLBP, LUC7L3, APLP2, SNAP25, MYO5C, PNN, GRIA2, ACKR1, PCP4, SMARCC2, CP, LMO3, RAMP1, DDX3Y, DCLK1, PNISR, SFTPC, LEF1, NFATC3,
ANKRD10, FGF13, ITPR3, MAT2A, ELN, DPT, SELENBP1, SFTPB, SYBU, ANOS1, MICALL2, TGFBI, RERE, CDS1, SEPTIN10, CEBPA, CDK5RAP3, CAV1, PLXNB2, NXN, ACTA1, FHL1, ARGLU1, LPCAT1, FBLN1,
NLGN4X, RUFY3, ENPP2, ABCC3, TCIM, CES1, ACADVL, SORL1, CHKB, CEACAM6, COL4A3, INPP5A, CADPS2, CHN1, APOD, OLFM1, NEFH, SFTPD, AKT1, SFTPA2, PAFAH1B1, TIMM17B, GSTA4, SCGB1A1, GNA11,
ABCC4, HLA-DPA1, PCGF3, SKP2, SETBP1, THAP9-AS1, TACC3, GOLGA8A, ASNS, APMAP, LGR4, SUN1, CSGALNACT1, NDNF, PI4KA, KLHL41, EFHD2, CHRDL1, C4BPA, NPTX2, DIXDC1, EIF4G1, ASPH, TOP2A, PRDX2,
TTN, SOX11, KLHDC2, MAEA, GPC3, FAM13A, LIMCH1, SERPINB6, USP7, TNNC2, NKTR, TRIO, EPS8, PTCH1, CDC42EP3, NTS, CFH, NR4A2, LRIG1, ABCB6, CNPY2, TNS1, SMARCA4, FLRT3, ALDH1A1,
RBPMS, NOVA1, MAOA, PAXIP1, FGFR3, MYOT, HMGCS1, UPF3B, HIC2, MID1, DEGS1, VAMP1, RPL10, YBX3, CACNA2D2, STK26, TRPM4, RBFOX2, SLC29A1, DGKD, SMTN, HNRNPA1, HMGB1, VWF, PLCB3,
GSTT1, MFAP4, ATP2A2, MCM7, TARDBP, BCLAF1, HNRNPDL, BAG2, PLXND1, PTN, APOLD1, FAM50A, DNMT1, ITGA7, ARL4A, OBSL1, COL1A2, CARM1, FCER2, TNC, SC5D, SPG7, SLC7A8, ADGRF5, PDZRN4,
BAD, IMPDH1, ARID1A, C2CD2, PTPN13, FBXL5, KIF20A, SLC37A4, TRRAP, UPF3A, IFT81, GSE1, TNNC1, HEPH, TIMELESS, SYT1, EFNB2, FGG, RBM6, UAP1, RBPJ, PRPF8, ID2, KMT2A, NASP,
CD81, MPPED2, INSR, CYP2B6, COL15A1, PLA1A, NIT1, KCND3, MXRA7, CSRP2, PTP4A3, KLK2, CCN3, EIF2AK2, RAD51AP1, GRB14, DGS2, ADAM22, PGC, TTC3, CACNA1D, ADGRA3, SNRNP70
